CPC006 VCAP 6H-prostaglandin a1-1.0
Homo sapiens, Enrichr library LINCS L1000 Chem Pert

Set type: genes differentially expressed after treatment with a drug or compound
Resource: https://clue.io/

Up-regulated or higher (23):
ABCA4, ADCY2, ADSL, ARHGAP19, ASMT, ATP2B2, ATXN7L1, CCDC121, CCNC, CD33, CEP76, CLCNKB, CLDN7, CORIN, DKK3, DLEC1, FERMT2, GABRB3, HES1, MRPL19, NPRL3, SPEN, TRIB3

Down-regulated or lower (28):
CHD8 CENPS PPP1R13L NAXD ERLIN1 CHRDL1 FAM131B COPS8 CDHR1 MIA2 CLU NOTCH1 ENSA PLEKHH3 DLGAP4 CTRB2 ATF4 DSG2 ZNF329 KCNMA1 BATF CBFA2T2 TP53BP1 PPP1R12B ARHGAP28
NR4A3 CEP68 CLCN7
